CPC014 PC3 24H-BRD-K75081836-10.0
Homo sapiens, Enrichr library LINCS L1000 Chem Pert

Set type: genes differentially expressed after treatment with a drug or compound
Resource: https://clue.io/

Up-regulated or higher (115):
- NR2F6 (nuclear receptor subfamily 2 group F member 6)
- CRH (corticotropin releasing hormone)
- ADRA2A (adrenoceptor alpha 2A)
- EDA (ectodysplasin A)
- EPS8L1 (EPS8 signaling adaptor L1)
- CCKBR (cholecystokinin B receptor)
- BNC2 (basonuclin zinc finger protein 2)
- REX1BD (required for excision 1-B domain containing)
- TMEM230 (transmembrane protein 230)
- ATP5F1D (ATP synthase F1 subunit delta)
- FAM182B (family with sequence similarity 182 member B)
- PSMG1 (proteasome assembly chaperone 1)
- ENPP1 (ectonucleotide pyrophosphatase/phosphodiesterase 1)
- GRK6 (G protein-coupled receptor kinase 6)
- APMAP (adipocyte plasma membrane associated protein)
- DCAF11 (DDB1 and CUL4 associated factor 11)
- EI24 (EI24 autophagy associated transmembrane protein)
- CDKN2A (cyclin dependent kinase inhibitor 2A)
- NFKB2 (nuclear factor kappa B subunit 2)
- ZWINT (ZW10 interacting kinetochore protein)
- LAMA3 (laminin subunit alpha 3)
- CCNA2 (cyclin A2)
- LHFPL6 (LHFPL tetraspan subfamily member 6)
- TMEM97 (transmembrane protein 97)
- BMP15 (bone morphogenetic protein 15)
- DNASE1L3 (deoxyribonuclease 1L3)
- GOLGA1 (golgin A1)
- CCND2 (cyclin D2)
- NPAS2 (neuronal PAS domain protein 2)
- GADD45A (growth arrest and DNA damage inducible alpha)
- PAGR1 (PAXIP1 associated glutamate rich protein 1)
- HIGD1B (HIG1 hypoxia inducible domain family member 1B)
- ATP5MJ (ATP synthase membrane subunit j)
- MAP2K2 (mitogen-activated protein kinase kinase 2)
- DCTD (dCMP deaminase)
- NOP14-AS1 (NOP14 antisense RNA 1)
- ZWILCH (zwilch kinetochore protein)
- CLDN18 (claudin 18)
- EMG1 (EMG1 N1-specific pseudouridine methyltransferase)
- CORO1A (coronin 1A)
- DRD1 (dopamine receptor D1)
- APOE (apolipoprotein E)
- AP1S1 (adaptor related protein complex 1 subunit sigma 1)
- GCAT (glycine C-acetyltransferase)
- ERBB3 (erb-b2 receptor tyrosine kinase 3)
- ST3GAL6 (ST3 beta-galactoside alpha-2,3-sialyltransferase 6)
- ELK1 (ETS transcription factor ELK1)
- COPS8 (COP9 signalosome subunit 8)
- GTPBP8 (GTP binding protein 8)
- APIP (APAF1 interacting protein)
- COPS7B (COP9 signalosome subunit 7B)
- CACNA1D (calcium voltage-gated channel subunit alpha1 D)
- PIN1P1 (peptidylprolyl cis/trans isomerase, NIMA-interacting 1 pseudogene 1)
- KAT2B (lysine acetyltransferase 2B)
- MPIG6B (megakaryocyte and platelet inhibitory receptor G6b)
- PTGES (prostaglandin E synthase)
- GNAQ (G protein subunit alpha q)
- STK10 (serine/threonine kinase 10)
- FBXL12 (F-box and leucine rich repeat protein 12)
- CCDC144A (coiled-coil domain containing 144A)
- ALDH7A1 (aldehyde dehydrogenase 7 family member A1)
- GBE1 (1,4-alpha-glucan branching enzyme 1)
- MEIS3P1 (Meis homeobox 3 pseudogene 1)
- IDH3B (isocitrate dehydrogenase (NAD(+)) 3 non-catalytic subunit beta)
- C1QA (complement C1q A chain)
- AOC3 (amine oxidase copper containing 3)
- ARHGEF18 (Rho/Rac guanine nucleotide exchange factor 18)
- DPT (dermatopontin)
- DST (dystonin)
- ATXN2L (ataxin 2 like)
- HLA-DRA (major histocompatibility complex, class II, DR alpha)
- CDC14B (cell division cycle 14B)
- TCP11L1 (t-complex 11 like 1)
- NR3C1 (nuclear receptor subfamily 3 group C member 1)
- GRM1 (glutamate metabotropic receptor 1)
- ATP2B1 (ATPase plasma membrane Ca2+ transporting 1)
- ALDH1B1 (aldehyde dehydrogenase 1 family member B1)
- KCNK10 (potassium two pore domain channel subfamily K member 10)
- THAP12 (THAP domain containing 12)
- ADH5 (alcohol dehydrogenase 5 (class III), chi polypeptide)
- TAF7L (TATA-box binding protein associated factor 7 like)
- CLCN7 (Cl-/H+ antiporter 7)
- ANKRA2 (ankyrin repeat family A member 2)
- MIIP (migration and invasion inhibitory protein)
- CALD1 (caldesmon 1)
- FBXO24 (F-box protein 24)
- POU5F1P4 (POU class 5 homeobox 1 pseudogene 4)
- HMGXB4 (HMG-box containing 4)
- MSX1 (msh homeobox 1)
- AP1S2 (adaptor related protein complex 1 subunit sigma 2)
- CA12 (carbonic anhydrase 12)
- SRCAP (Snf2 related CREBBP activator protein)
- YWHAE (tyrosine 3-monooxygenase/tryptophan 5-monooxygenase activation protein epsilon)
- ACOX1 (acyl-CoA oxidase 1)
- ASPH (aspartate beta-hydroxylase)
- CYP2A6 (cytochrome P450 family 2 subfamily A member 6)
- EPB41L1 (erythrocyte membrane protein band 4.1 like 1)
- TFDP2 (transcription factor Dp-2)
- PROS1 (protein S)
- ITGB3 (integrin subunit beta 3)
- ATP6AP2 (ATPase H+ transporting accessory protein 2)
- EDEM3 (ER degradation enhancing alpha-mannosidase like protein 3)
- CMAS (cytidine monophosphate N-acetylneuraminic acid synthetase)
- PTK2B (protein tyrosine kinase 2 beta)
- DR1 (down-regulator of transcription 1)
- GTF2F1 (general transcription factor IIF subunit 1)
- ITGB4 (integrin subunit beta 4)
- GHR (growth hormone receptor)
- PPP6R1 (protein phosphatase 6 regulatory subunit 1)
- BAP1 (BRCA1 associated deubiquitinase 1)
- MELK (maternal embryonic leucine zipper kinase)
- FEZ2 (fasciculation and elongation protein zeta 2)
- KCNJ13 (potassium inwardly rectifying channel subfamily J member 13)
- FOSL2 (FOS like 2, AP-1 transcription factor subunit)
- ARID1A (AT-rich interaction domain 1A)

Down-regulated or lower (113):
DMAC2L, CHL1, LYRM1, HBB, MYL9, DPF2, ADCY1, ZP2, ACSBG1, ZNF839, KNL1, TOX4, PPFIBP2, CDC16, ZNF93, ZNHIT1, EED, HOMER3, FERMT2, MYO1F, GLOD4, HLA-DMA, HR44, PHC1, DNASE2,
SLC19A4P, CASK, ATP2A3, TOP2A, CYP1A1, TRAPPC6A, GAPDH, GGCX, CSPG5, CHD9, FBXO11, ADGRB3, GPR161, NUDT21, STAT5B, CENPE, DDOST, LINC00574, ZRSR2, OXCT1, POLR1HASP, NUP133, FTSJ1, COA1, C3,
RFC2, HAX1, GABRP, CDV3, ST8SIA3, SMAD3, IFT81, UTP25, CHRNA4, AMD1, ALMS1, EHBP1, MTCL1, ARID4B, CADM4, NIPSNAP1, UBE3C, GABRG2, BLCAP, EPHA4, ACTR5, SH3BP5, DDX3X, MEF2C, CCNB2,
ACTR2, ZC2HC1C, FAM120A, CDHR5, OARD1, ZSCAN16, AKT3, ZNF84, TRIB1, HTR3A, RUVBL1, COMMD4, C2CD2, MVB12B, BRCA2, SLC25A46, AGER, PCM1, MMP2, ARHGAP35, OGT, CD84, CASP10, ZNF395, CD52,
QTMAN, ZPBP, ALDH3B1, AURKA, CAMK2G, ZNRF4, VPS72, ADGRE3, B3GALT1, DUSP4, DAXX, LINC01565, GDI2
